# MGS1419 Murine myoblast PGC1a isoform4 overexpression v control GSE42473

Organism: Mus musculus
Source: Enrichr library SysMyo Muscle Gene Sets
Set type: genes differentially expressed in disease samples or models against controls
Resource: http://sys-myo.rhcloud.com/

Up-regulated or higher (133):
1500002C15Rik, 1700122O11Rik, 1810008B01Rik, 3000002C10Rik, 4833418N02Rik, 4921523L03Rik, 9530002B09Rik, Acads, Adam9, AI839979, AI854703, Aicda, Alpi, Amot, Arsb, Atad1, Atp1a4, B3gnt6, BC021614, Best2, C1qtnf3, C330018D20Rik, Ccnq, Cemip2, Cfi,
Chek2, Commd9, Cpeb4, Cyp26a1, Dcaf6, Dhx34, Dnase1, Dync2li1, E130018N17Rik, Echdc2, Elobl, Elp4, Ep300, Epc2, Erln, Esrra, Fbxl12os, Fbxl8, Fgf2os, Gdf9, Gm11269, Gm12108, Gm16055, Gm17455, Gm32051,
Guca2b, Hamp2, Hmgxb3, Hrc, Hrct1, Ifi204, Il36b, Ipo13, Iqsec2, Isl2, Klhl29, Klrg2, Krabd3, Krt13, Krt5, Kxd1, Lect2, Lingo3, Lrp4, Lrrc23, Ly6g6e, Mc5r, Med18, Mef2a, Mindy2,
Mrpl36, Muc15, Myo1d, Ndufaf2, Ninj2, Npc1l1, Nptx1, Nufip2, Nutf2, Or51e1, Osbpl11, Osm, Padi2, Panct2, Parp1, Pdzk1, Phaf1, Pou2af2, Ppp2r3d, Proc, Pros1, Pstpip2, Ptpn3, Rap1gapos, Rftn1,
Rhoq, Rnf111, Rnf128, Rpap3, Sapcd1, Sdc2, Sema3e, Serpinf2, Sertad4b, Sesn3, Slc16a11, Slc25a16, Slc26a11, Slc35g3, Slc4a11, Slurp1, Smpd1, Spata31d1d, Sprr2i, Stard8, Thbs2, Tmem123, Tnrc6c, Trmt10b, Ttc17,
Ttyh3, Ube2ql1, Usp33, Wdr7, Wnt2b, Zbtb34, Zfp407, Zfp426

Study: GSE42473
